CPC019 PC3 6H-BRD-K44510578-10.0
Homo sapiens, Enrichr library LINCS L1000 Chem Pert

Set type: genes differentially expressed after treatment with a drug or compound
Resource: https://clue.io/

Up-regulated or higher (13):
- ADH5 (alcohol dehydrogenase 5 (class III), chi polypeptide)
- ASRGL1 (asparaginase and isoaspartyl peptidase 1)
- CACYBP (calcyclin binding protein)
- COL4A3 (collagen type IV alpha 3 chain)
- EDA2R (ectodysplasin A2 receptor)
- HDGFL3 (HDGF like 3)
- HMOX1 (heme oxygenase 1)
- KCNQ1 (potassium voltage-gated channel subfamily Q member 1)
- NMT1 (N-myristoyltransferase 1)
- RGS5 (regulator of G protein signaling 5)
- TG (thyroglobulin)
- WNT7A (Wnt family member 7A)
- WSB2 (WD repeat and SOCS box containing 2)

Down-regulated or lower (8):
CAPNS1, ETHE1, CLINT1, FTSJ1, EML3, DIP2A, CEP85, SKIC2
